# zfpm2 19411579 heart lof mouse gpl1261 gds3659

Organism: Mus musculus
Source: Enrichr library TF-LOF Expression from GEO
Set type: genes differentially expressed after knockdown, knockout, mutation or overexpression of the named gene
Resource: http://www.ncbi.nlm.nih.gov/geo/

Up-regulated or higher (881):
Prkdc, Tiparp, Gm7334, Efs, Usp18, Enpp6, Kifc3, Epha7, Frzb, Ap1s2, Nebl, Ankrd23, Slc25a24, 1453759_AT, Pakap, Neto2, Snd1, Anxa5, Ltbp3, Grb10, AI875103, Naa35, Ifnar2, Tspan12, Tom1l1,
Parp9, Sptlc2, Cdon, BB073590, Picalm, Axin2, AU043006, Kcnq2, Gyg1, Ttr, Bms1, Cdc42se2, Fat1, Krt18, Ints6, Kcnj5, Rpl13a, Nupr1, D12Ertd208e, B3gat1, Cbx5, BG075893, Sc5d, Susd5, Tns3,
Sdsl, 1700054O19Rik, Pirt, Plcxd2, F2r, Arl8a, Pgap1, Agfg2, Apc, Rhoa, Ano4, Pdlim7, Adprh, Wdpcp, Vwa7, Rnf213, Bambi, Col6a3, Sfrp1, C1s1, Shisa5, Ccsap, Nxpe3, Nkx2-5, Tbc1d24,
Lamb1, Qsox1, Trim2, Prss23, Apoe, Csnk1e, Adamtsl5, Igsf11, S100a4, Ucp2, Gjc1, Scrn1, Gstm5, Ntan1, BB080923, Scx, Igf1, BB278392, Maged2, Cfh, Polr3k, B3gnt8, Gorasp2, Smoc1, Rtn4ip1,
Ahnak2, Napepld, Dhdds, Gabrb2, Adam19, Pak5, Kdm5c, Cald1, Gpc6, Tm6sf1, Prkag3, Ror1, Lars1, Ndst1, Cnksr1, Serpinb6a, Ywhaz, Igsf9, Lum, Cers6, Mxra8, S100a11, Nol12, Kcnip4, Prnp,
Pawr, Bmp5, Sdc4, Cdadc1, Bcat1, Tspo, Fads3, Ifit2, 2900060N12Rik, Slc36a1, AI314604, Smpx, Ap3s1, Psat1, Acta1, Gm4988, Dpt, Pacs1, Ppp1r3g, Cpox, Fn1, Map3k7, Bcl2, BI076747, Slc38a9,
Gas1, Calu, Armcx3, Rtp4, Adamtsl2, Prss8, Bmp2k, Gon4l, Dazl, Gpx1, Rab30, Cab39, Clca1, 1422417_AT, Srsf2, Lbp, Dkk3, Degs1, Dok7, Scd2, Septin6, Smarcb1, Trim59, Syt3, Slc16a2,
Elovl1, Dst, Fbln5, Dipk2a, AI846148, Lpar1, Ero1a, 4930524C18Rik, S100a1, Ehd4, Tmem97, Pip5k1c, Gas2l3, Anxa1, Acsf3, Ppia, Mgp, C80171, Mrpl3, Cdr2, Fkbp1a, Stk3, Kcna6, P3h2, Tbpl1,
Lgalsl, Snap91, Slc17a7, Snx24, Cad, Mab21l1, Ndnf, Otub2, Jpt1, Gcnt2, 2200002D01Rik, Arhgef10, Tap1, Zfp971, F11r, 9230112J17Rik, Iah1, Duoxa2, Col5a2, Slc38a4, Itih5, Sh3rf2, Ccdc68, Sema3d, Lyrm9,
AV300631, Sv2a, Sptbn1, Col18a1, Igfbp5, Gria3, Wfdc17, Ackr4, Atp1b1, Cd24a, Spink4, Mfge8, Kif12, Hspa4l, Cysltr1, Id2, Pmp22, Gask1b, Adora1, BB455122, Slc1a1, Stab1, Fzd10, 1449720_AT, Vcam1,
Gpm6a, Dab2, Rab34, BG069080, H2ac23, Tmem176a, Slit3, Pura, P2rx5, Pmepa1, Tox3, Nmt2, Col4a4, Tspan17, Mpzl1, Hmcn1, Elovl6, Zfpm2, BE650280, Selenow, Ifit1, Pgghg, 4732491K20Rik, Clec2g, BB536651,
Mpped2, Plxdc2, Lrrc75b, Slc22a1, 9530047P18Rik, Ski, Gm19451, Plcb4, Lrrc8b, Qpct, Dnm1l, Specc1, Fstl3, Tm7sf3, Emp1, Eno1b, Cyb561a3, Ecm1, Fads6, Csrp2, Nus1, Vamp4, Prelid1, Zfp248, Vmp1,
Unc13c, Cdc42bpg, 1110032F04Rik, Rmdn3, Lrp1, Rps6ka2, Man2a2, Ptgfrn, Sptan1, 5830417I10Rik, Ece1, Grina, AV046786, Lman1l, Pclaf, Nid2, Eid1, Fbln1, Procr, Lama4, Bmp6, Eef1a1, Dbndd2, Unc13b, Fmo4,
Dact3, Efna2, Ddx24, Ptgr1, Kctd16, Loxl1, Phgdh, Wnk1, Cilk1, Popdc1, P4htm, Jkamp, BG060627, Tlcd3b, Arhgap11a, Tbx15, Enpep, Slc35b3, Slc35a2, Cyp1b1, Slc51a, Pi4kb, Mfap5, Pgrmc2, Tceal9,
Chm, LOC100504348, Chd3, Shisa4, Ralgps2, Arxes2, Srebf2, Me2, BC026585, Itga3, Ttc39c, Cdh11, Pdia3, Ap2b1, Maoa, Atp8b2, Dyrk2, Gpm6b, Gm16316, Dhx38, Abhd16a, Tigd5, Lipa, Fzd2, Tax1bp3,
Rgs6, 2900057C01Rik, Mrps23, Ankef1, Unc119, Itpa, Panx1, 9130008F23Rik, Oplah, Arhgap29, Lrrc42, Mxra7, Arl4c, BB117494, Ccdc80, Hdgfl3, Pabpc4l, Anxa2, Col3a1, Arl6ip5, Dnajc10, Galnt2, Sergef, Itga5, Cd44,
Prkrip1, Oas1a, Ptpn14, Tceal8, Tmem107, BC030500, Cfl2, Gpat4, Tmem184b, Plekha4, Ppp1r3c, Tbc1d1, Pdgfrl, Bicc1, Igfbp4, Ptk2b, Bcas1, BB158489, Stk38l, Nt5e, Cadm1, Dnaja4, Sulf1, Chd8, AU021745,
Btc, 4930535I16Rik, Fkbp9, Clic5, Plod3, Col4a6, Nuf2, Sh2d4a, Ppp1r12a, BF464298, Tcn2, 1110046J04Rik, Vcan, Hdac6, Rufy3, Gsn, A930011G23Rik, Myh10, Popdc3, Asah1, S100a14, Col1a2, Elapor2, Plcl1, Fads1,
Hs3st3b1, BB279319, Lpar3, Pgk1, 4930447K03Rik, Angptl2, Icam4, Rnf149, 3110005L21Rik, Tubb2a-ps2, Pwwp3b, P4ha1, Ogn, Pcdhga12, BG068623, Pde8a, Map1a, Kif5b, 4930524O07Rik, Irf6, Lrrfip1, Itm2a, Aspn, Htra1, Tinagl1,
5830448L01Rik, Nubp1, AW551984, Adamts2, Uba7, Blmh, Tchhl1, 1425905_AT, Ptdss1, Klb, Cdkn1a, Trib3, Soat1, Sema5a, Clic6, Vopp1, Slc34a1, Hacd4, Vps11, Rnd3, AA536727, Mcam, Acvr1, Zfp385b, Gck,
Spryd3, Plppr5, 2610319H10Rik, Klrd1, Cast, Rpl3, Efna5, Trnp1, Rab31, Aprt, Slitrk4, Rps6ka3, Sost, Ggh, Mras, Kiss1r, Cnn3, Txndc5, Tenm3, Rph3al, Hoxb3, AW912756, Phlda3, Ccn2, Adgrg5,
Sspn, Pibf1, Gsdmcl2, Mapre1, Gng2, Spata4, Adar, Gltp, Hectd2os, Sema6d, Prkag2, Abhd12, Col6a1, Agtrap, Cyp2d9, Slc35e4, Ly75, Tmtc2, BB379988, Spry4, Cpxm2, Taok3, Kcne1, Tmem184c, B4galt6,
Bmx, Cst12, Clic1, Zdhhc2, Ncam1, Ctso, AI503482, Sparc, Fmod, LHFP, Igfbp7, Plp2, Clu, Flnc, Tatdn1, Adm, Gm20052, Kif22, Cyria, Tmem108, Grhpr, Bex3, Rcan1, Ston1, Dpp4,
Ca5b, Slc35f1, Ifi27l2a, Axl, Pla2g5, Selenop, Abat, Tpd52, Zfp521, BM122487, Cyb5a, Tpp1, Hsp90aa1, Pabir2, Timp2, Tmem176b, Slit2, Hk1, Klc1, Clec5a, Hyal2, Sorbs2, Tmem123, Bicd1, BC030336,
Ankrd27, Cdc7, Morf4l2, AU015723, Enpp1, Rbms3, Mmp23, Adamts4, Apod, Amfr, Hnf4g, Itgb8, Oasl2, Etv3, Frmd8, Cemip2, Fndc3b, BB200164, Cxcl10, Kcnc4, Dhrs7, Asb1, Arhgap31, Col22a1, Lnpk,
Ifit1bl2, Fam161a, AW492957, Dnajc18, Arpc3, Polr3b, Lhx3, Scn7a, Serf2, Aebp1, C80068, Usp15, Gsta4, Efhd2, Masp1, Nfatc1, Rtn4, Kirrel3, Sh3bgrl, Kcna4, Adamtsl4, C77058, Gpx7, Sfrp2, Plxnb3,
Tnfsf13b, Abhd4, Ccdc24, Ccdc112, Selenom, Clspn, Ctdspl, Tmem45a, Csn1s2b, Tnni1, Gabbr1, Atp13a3, Slc41a2, Cdipt, Mei4, Nefm, Peds1, Mapk12, BB472173, Krt80, Aqp6, Nrg1, Timp1, 1110002E22Rik, Pxylp1,
Pbxip1, Ankrd10, Rbp1, Slc2a3, Kcnq1, Slc24a2, Gm2a, BM121907, Prkd1, Tmsb10, Tgfb1i1, Vps29, BB134628, Eln, Bex4, Spon1, Vegfd, Mlip, Myl9, Ifi27l2b, Kit, Nipa1, Ano3, Lta4h, B130021B11Rik,
Serpinf1, Vim, AV230978, Ccdc136, Lacc1, Ush1c, Tbx20, Tceal7, Fgf11, Abracl, 1700069L16Rik, Comtd1, Eng, Usp16, Wnt9a, BB210636, Pcyt1a, Clca2, Ranbp10, Bgn, Mybpc2, Aldh1b1, Naalad2, Bche, Ndn,
Casq1, Cnmd, Col14a1, S100a13, Gtf2b, Spint2, Asns, Ctsk, Ptprk, Dag1, Nppa, Hpgd, Duxbl1, Myef2, Fbn2, D7Ertd661e, Ankrd44, Tchh, Pdgfc, AU022221, Cdkl4, Dapk2, Hebp2, Gsk3b, Sec62,
Rhod, Col6a2, Klhl13, Lix1l, Plxnc1, Vwf, Kcng2, Thsd4, Tmem198b, Ptms, Upp1, Ifit1bl1, Ace, 1200016E24RIK, Cdv3, AV332226, Itgbl1, Atp6v0e2, Col5a3, Cul4b, Srpx, Slc4a9, Rgs12, Creb3l2, BC096441,
Smc4, Slc45a3, Pir, P4hb, Col4a5, Suv39h2, Akr1b8, Rbm19, Bace2, Itm2c, Col1a1, Tex261, Npas3, Ccna2, Gosr2, Rtl5, Ctsz, Tnfrsf12a, Pcnx4, Scai, Gba1, Eri3, Serpinb9, Pygl, Postn,
Npr3, Ssr3, Ywhab, Hipk2, Rigi, 1435789_X_AT, Adgrg6, Bambi-ps1, Plvap, Itgae, Ccdc122, Dstn, Zfpm1, BB174628, Lcp1, AI843639, App, Atp1b3, Edn3, GM3601, Trf, Dapp1, Ccn4, Slc9a7, Skap1,
1700003F12Rik, Cobl, Rftn2, Rab17, Itprip, A530021J07Rik, Calca, Myh7, Arpp21, Scnn1b, AI642706, Arhgef25, Megf10, Tmem255a, Fam110c, Col4a3, Myl7, Dusp26, Trim47, Slc16a8, Gm12481, Lgals3bp, Magee1, Fendrr, Gstm2,
Alcam, Pip5k1b, Carhsp1, LOC100504991, Trak1, Emilin1, Fabp7, Foxc1, Irf7, Wdr20, Rsu1, Tm4sf1, Mta1, Rassf3, Iqgap1, Zfp367, Dap, Ndc1, Il13ra1, Gnao1, Met, Golim4, Casq2, Chst11, Nlrc3,
Adamtsl1, Tubb2b, Ptprn2, Rbp4, Hivep3, Ampd2

Down-regulated or lower (764):
1444398_AT, 1456827_AT, 1458302_AT, 1700018L02Rik, 1700071A11Rik, 1700084F23Rik, 1810014B01Rik, 1810059H22Rik, 2300009A05Rik, 2310010J17Rik, 2310040G07Rik, 2310061I04Rik, 2810414N06Rik, 2810416G20Rik, 2810430I11Rik, 2900009J06Rik, 2900016J10Rik, 2900026A02Rik, 4632404H12Rik, 4833439F03Rik, 4833447P13Rik, 4930509E22Rik, 4930543N07Rik, 4930556L07Rik, 4933431K14Rik,
5230401M06Rik, 5830405M20Rik, 5830437K03Rik, 6330407A03Rik, 9030404E10Rik, 9230118N17Rik, 9330154F10Rik, 9630019E01Rik, A430105D02Rik, A430106A12Rik, A530016L24Rik, A630072M18Rik, A730011C13Rik, A730056I06Rik, A930018M24Rik, A930035D04Rik, AA189517, AA517858, Aar2, Aasdhppt, Abcb1b, Abcb8, Abhd18, Abra, Acaa2,
Acacb, Acad10, Acad12, Acadm, Acat1, Acbd7, Accs, Aco2, Acot11, Acot12, Acox1, Acsl1, Acvr2b, Acy1, Adamts18, Adcy1, Adcy9, Adrm1, Agpat3, Agpat5, Agtpbp1, AI317395, AI464221, AI465523, AI480799,
AI550170, AI594671, AI836848, Aifm2, AIM1, AK006343, Aldh2, Aldh4a1, Amhr2, Amy1, Ank, Ankrd33b, Ano10, Anp32a, Apbb1, Apip, Arfgap2, Arfgef2, Arhgap20, Arhgap9, Armh4, Arpp19, Art1, Asb14, Asb4,
Atl2, Atp10b, Atp6v1e2, Atrip, AU016599, AV099323, AV174022, AV336852, AV342748, AV355474, AV381472, AW108268, AW548149, AW552889, AY058907, BB076113, BB077449, BB079339, BB114814, BB166245, BB180782, BB202300, BB278809, BB321065, BB357435,
BB373598, BB377336, BB449626, BB449824, BB473586, BB477614, BB477709, BB482118, BB534600, BB536353, BB713790, BB748693, BB762499, Bbs10, BC003207, BC006659, BC024137, Bcas3, Bckdha, Bckdhb, Bcl11b, Bcor, Bdnf, BE952593, BE956919,
BF454116, BF462741, BG065200, BG066791, BG067273, BG067597, BG067978, BG068110, BG068293, BG068695, BG068995, BG069012, BG069528, BG070100, BG070571, BG072121, BG072151, BG072603, BG075584, BI076708, Bik, Bltp3b, BM123670, BM232535, BM238599,
BM239026, BM940232, Bmp8b, Bola1, Bpifa2, BQ176966, Btbd2, C77112, C78441, C85403, Cabcoco1, Cacna1c, Cacna1s, Cacng3, Cbr4, Ccdc28a, Cd86, Cdc45, Cebpg, Cenpa, Cenpv, Ces4a, Cfap97, Chrac1, Chst2,
Clcc1, Clcn3, Cldn2, Cldn34c4, Clec4a2, Clmn, Clpp, Cmss1, Cmya5, Cnga2, Ccr4, Coq10a, Coq3, Coq9, Cox7a1, Cox8b, Cpeb3, Cpt2, Creg1, Cs, Scp2, Ctf1, Ctnna3, Cul3, Cutc,
Cxadr, Cyfip2, Cyp2b13, Cyp2d13, CYPT10, Cysrt1, D030018L15Rik, D16Ertd550e, D1Pas1, D7Ertd316e, Dcaf11, Dcp1a, Dctpp1, Ddi2, Ddx31, Defb11, Dennd1c, Dennd4b, Dgat2, Dglucy, Dguok, Dhdh, Dhrs11, Dhx30, Dhx32,
Diablo, Dixdc1, Dkk2, Dap3, Dlx1, Dmp1, Dmrt3, Dnajb2, Dnajc17, Dnajc28, Dnmt3a, Dock6, Drc8, Dusp18, E030016H06Rik, Rho, Ebna1bp2, Echdc3, Echs1, Eci1, Edaradd, Efnb3, Egfbp2, Egflam, Egln1,
Eif1ad, Eif2ak4, Eif3c, Eif3g, Eif4g1, Eif5, Elac1, Eno4, Epb41l5, Ephx2, Etfa, Etfb, Etfdh, Exoc6, Exoc8, Faf1, Fah, Fam120c, Fam193a, Fam78b, Fbxo32, Fcna, Fdft1, Fezf1, Fga,
Fgd6, Fgf1, Fgf16, Fgf4, Fgf9, Fhod3, Ficd, Fitm1, Fitm2, Fndc1, Fndc5, Fnip1, Frmd4b, Fut9, Gab1, Gad1, Ganc, Gcdh, Gcfc2, Gch1, Gemin2, Ghrh, Ginm1, Gins1, Glg1,
Gls, Gm11827, Gm12264, Gm17690, Gm17750, GM19970, Gm5785, Gm7694, Gm9899, Gm9900, Gpam, Gpcpd1, Gpd1, Gpr183, Gpr84, Gprc5d, Grk3, Gstk1, Gstm7, Gsto1, Gstz1, Gtf2i, Gtf3c2, Gzmd, H2ac25,
H2al3, Hadh, Hadha, Haus2, Haus6, Hbp1, Hdac7, Hdlbp, Herpud2, Hibadh, Hint3, Hpf1, Hrc, Hspa9, Hyls1, Iba57, Idh2, Idh3a, Idh3b, Idua, Ift172, Ikzf4, Il1rapl2, Il1rl2, Il2ra,
Immp2l, Impg1, Inca1, Inpp5k, Ints5, Ipo7, Itga7, Ivd, Kat6a, Kcmf1, Kcnd2, Kcnd3, Kcnh3, Kcnip2, Kcnj9, Kcnk3, Kcnk9, Kdm5b, Kif28, Klf12, Klhdc1, Klhl23, Klhl24, Klhl32, Klhl41,
Klhl7, Kmt5a, Kpna6, Krtap1-5, Kxd1, Lamb3, Lamc3, Lca5l, Lce1a1, Lcmt2, Ldhb, Ldhd, Lemd2, Lgr6, Limch1, Lims1, Lipt1, LOC100505274, LOC100862268, Lrg1, Lrrc2, Ltn1, Lypd2, Maco1, Maf1,
Magea7-ps, Bap1, Magix, Malsu1, Map3k20, Map7, Mapk14, Matr3, Mcc, Mccc2, Mcm8, Mcoln1, Mdh1, Me3, Med4, Mef2c, Meis2, Mgst1, Mid1ip1, Mims1, Mipep, Mitf, Mllt10, Mmaa, Mme,
Morrbid, Mrgprh, Mrpl15, Mrpl21, Mrpl23, Mrpl28, Mrpl44, Mrps24, Mrrf, Msl3, Msra, Mtg2, Muc13, Mypn, Nadk2, Napa, Ncor1, Ndfip2, Ndufa10, Ndufa5, Ndufa7, Ndufb11, Ndufs4, Ndufs8, Nek3,
Nfic, Nfkbib, Nfkbid, Ngfr, Nhlrc2, Nipal3, Nkx2-4, Nlgn3, Nol11, Nsd3, Nsmce1, Nsmce4a, Ntf5, Nudt15, Nudt4, Nudt7, Nupr2, Oard1, Oaz3, Ogfrl1, Or52z1, Osbpl2, Osgepl1, Otud7a, Oxct1,
Oxld1, Oxsm, P2ry1, P3h4, Pacc1, Pank1, Paqr7, Paqr9, Patj, Pbx1, Pcca, Pccb, Pcx, Pde4d, Pde7a, Pdk2, Pdp2, Pdxk, Peli2, Per3, Pex12, Pex16, Pfkfb1, Phactr1, Phex,
Phkg1, Pi4k2a, Pierce2, Pigu, Pigv, Pink1, Pitpnm3, Pkd2l2, Pkia, Pkig, Pkn1, Plbd1, Plcxd1, Plet1os, Plin2, Plin5, Pllp, Pln, Plod2, Plpbp, Plxnb1, Pmpca, Pnma2, Pnoc, Pnpla2,
Pnpla8, Pnrc1, Pold2, Polg2, Polr1a, Polr3f, Pomt1, Pop5, Ppara, Ppcdc, Ppip5k1, Ppm1l, Ppp1r9a, Ppp2r2a, Ppp2r5a, Ppp6r3, Ppt2, Prdm10, Prmt3, Proser1, Proz, Prpf19, Prr29, Prss55, Prtg,
Psma7, Psmc2, Psme1, Psme4, Pter, Ptp4a1, Pts, Pus1, Pwp2, Pxmp2, Pxmp4, Pygb, Pygm, Qki, Qng1, Qrfpr, R3hdm2, Rab11b, Rab12, Ralgapa2, Ralgapb, Rapgef4, Rarres1, Rarres2, Rasal3,
Rbbp4, Rbfox1, Rbm28, Rdh14, Rdh5, Rdm1, Redrum, Retsat, Rgma, Rhd, Rint1, Rnaset2a, Rnf114, Rnf214, Robo3, Rora, Rprd2, Runx1t1, Rxrg, Sacs, Sbk1, Sbno1, Cd36, Scn4b, Scrn3,
Sdccag8, Sdhc, Sec14l5, Sel1l3, Selenbp1, Serpinc1, Sgcd, Sgo2a, Sh3glb1, Sik3, Slc20a2, Slc22a3, Slc22a5, Slc25a28, Slc25a29, Slc25a33, Slc25a34, Slc25a42, Slc26a3, Slc27a1, Slc32a1, Slc37a4, Slc44a2, Slc46a3, Slc4a8,
Slc66a2, Slc6a5, Slco1b2, Slf1, Slfn5os, Slmap, Slx1b, Smco1, Smim19, Smim3, Snai3, Snw1, Sod2, Spata24, Spryd7, Sra1, Ssbp2, St8sia4, Stat5a, Stom, Stoml3, Suclg2, Sun2, Supt5, Svs5,
Syde2, Synpo2, Syt7, Tafa5, Tango2, Tbc1d10c, Tbc1d16, Tbx5, Tcap, Tcf19, Tcf25, Tcf7l2, Tfap4, Tfb1m, Thada, Thap4, Thnsl1, Tlx2, Tm2d2, Tm9sf2, Tmem100, Tmem143, Tmem164, Tmem38a, Tmem38b,
Tmem70, Tmie, Tmod4, Tmt1a, Tmt1a2, Tmtc1, Tnfrsf19, Tnfrsf9, Tnnt1, Tom1l2, Trappc2b, Trappc4, Trim63, Trip10, Trmt1, Trmt112, Trmt5, Tsku, Tspyl4, Ttll1, Tufm, Txlnb, Txnl4a, Ubap2l, Ube2b,
Ube2i, Ube2l3, Ube4a, Ubr2, Ucma, Ugp2, Ugt3a2, Uros, Usp11, Usp50, Utf1, Vdac3, Vldlr, Vmn1r41, Vwa8, Washc3, Wdr33, Wdr5b, Wipf3, Wnk2, Wnt3a, X16301, Zc3h15, Zfand6, Zfp280d,
Zfp516, Zfp612, Zfp68, Zfp689, Zfp821, Zfp879, Zfr2, Zfyve21, Zkscan14, Zmat1, Zmynd8, Zp1, Zswim7, Zwint

Study: GDS3659
